Organism: Homo sapiens
Source: Harmonizome dataset LINCS L1000 CMAP Signatures of Differentially Expressed Genes for Small Molecules
Set type: small molecule perturbation
Association: gene-small molecule associations by differential expression of gene following small molecule perturbation
Measurement: gene expression by L1000 assay

Increased expression (50):
- 1060P11.3
- AREG (amphiregulin)
- ARHGAP29 (Rho GTPase activating protein 29)
- ARID5B (AT-rich interaction domain 5B)
- ATF3 (activating transcription factor 3)
- BCL10 (BCL10 immune signaling adaptor)
- BIRC3 (baculoviral IAP repeat containing 3)
- BZW2 (basic leucine zipper and W2 domains 2)
- CCL18 (C-C motif chemokine ligand 18)
- CCN2 (cellular communication network factor 2)
- CCNG2 (cyclin G2)
- CD58 (CD58 molecule)
- CDKN1B (cyclin dependent kinase inhibitor 1B)
- DRAM1 (DNA damage regulated autophagy modulator 1)
- EDN1 (endothelin 1)
- EFNA1 (ephrin A1)
- GARRE1 (granule associated Rac and RHOG effector 1)
- GGH (gamma-glutamyl hydrolase)
- GRB10 (growth factor receptor bound protein 10)
- GRB7 (growth factor receptor bound protein 7)
- GSTM3 (glutathione S-transferase mu 3)
- HBP1 (HMG-box transcription factor 1)
- IFI27 (interferon alpha inducible protein 27)
- IFI6 (interferon alpha inducible protein 6)
- ISG20 (interferon stimulated exonuclease gene 20)
- KLF6 (KLF transcription factor 6)
- LYPLA1 (lysophospholipase 1)
- MAGEA3 (MAGE family member A3)
- MAGEA6 (MAGE family member A6)
- MGLL (monoglyceride lipase)
- NUPR1 (nuclear protein 1, transcriptional regulator)
- PLAU (plasminogen activator, urokinase)
- PLCB4 (phospholipase C beta 4)
- PLS1 (plastin 1)
- POLG2 (DNA polymerase gamma 2, accessory subunit)
- RND3 (Rho family GTPase 3)
- RPA3 (replication protein A3)
- RPS27L (ribosomal protein S27 like)
- SLC39A8 (solute carrier family 39 member 8)
- TES (testin LIM domain protein)
- TOM1L1 (target of myb1 like 1 membrane trafficking protein)
- TPD52 (tumor protein D52)
- TSC22D3 (TSC22 domain family member 3)
- TSG101 (tumor susceptibility 101)
- TSPAN13 (tetraspanin 13)
- TUBB2A (tubulin beta 2A class IIa)
- UGCG (UDP-glucose ceramide glucosyltransferase)
- VIM (vimentin)
- WASHC4 (WASH complex subunit 4)
- WSB1 (WD repeat and SOCS box containing 1)

Decreased expression (46):
- EDNRA (endothelin receptor type A)
- GUCY1A1 (guanylate cyclase 1 soluble subunit alpha 1)
- GNAS (GNAS complex locus)
- AQP3 (aquaporin 3 (Gill blood group))
- CDC25A (cell division cycle 25A)
- MFAP4 (microfibril associated protein 4)
- RRS1 (regulator of ribosome synthesis 1)
- A2M (alpha-2-macroglobulin)
- CX3CR1 (C-X3-C motif chemokine receptor 1)
- JAG1 (jagged canonical Notch ligand 1)
- TP63 (tumor protein p63)
- HSPA1A (heat shock protein family A (Hsp70) member 1A)
- MAT2A (methionine adenosyltransferase 2A)
- PCP4 (Purkinje cell protein 4)
- TCN1 (transcobalamin 1)
- NIBAN1 (niban apoptosis regulator 1)
- NRGN (neurogranin)
- NEO1 (neogenin 1)
- IGL (immunoglobulin lambda locus)
- H2AX (H2A.X variant histone)
- TARP (TCR gamma alternate reading frame protein)
- LPCAT1 (lysophosphatidylcholine acyltransferase 1)
- CCND1 (cyclin D1)
- RTN1 (reticulon 1)
- FCER1A (Fc epsilon receptor Ia)
- MEIS2 (Meis homeobox 2)
- KRT5 (keratin 5)
- NKX3-1 (NK3 homeobox 1)
- PSCA (prostate stem cell antigen)
- PTGS2 (prostaglandin-endoperoxide synthase 2)
- CRISP3 (cysteine rich secretory protein 3)
- AKR1C1 (aldo-keto reductase family 1 member C1)
- KLK5 (kallikrein related peptidase 5)
- TGM4 (transglutaminase 4)
- BEX3 (brain expressed X-linked 3)
- INPP5A (inositol polyphosphate-5-phosphatase A)
- FASTKD5 (FASTK mitochondrial RNA regulator 5)
- LTF (lactotransferrin)
- AGT (angiotensinogen)
- SERPINA1 (serpin family A member 1)
- COL4A6 (collagen type IV alpha 6 chain)
- GATA2 (GATA binding protein 2)
- S100A12 (S100 calcium binding protein A12)
- CHST2 (carbohydrate sulfotransferase 2)
- PKIA (cAMP-dependent protein kinase inhibitor alpha)
- NID1 (nidogen 1)

Gene set: BRD-K42918627_GSK-2126458_SKBR3_3_h_1.11_um
